Organism: Homo sapiens
Source: Harmonizome dataset LINCS L1000 CMAP Signatures of Differentially Expressed Genes for Small Molecules
Set type: small molecule perturbation
Association: gene-small molecule associations by differential expression of gene following small molecule perturbation
Measurement: gene expression by L1000 assay

Increased expression (122):
MICAL1, PTGDS, GM2A, SPARC, PTPRD, PAPSS2, MT1HL1, GADD45B, IER5, CLDN3, CDKN1C, RPS6KA2, GNS, G0S2, BNIP3L, WDTC1, HMGCS1, CAP1, PTPN1, CCND3, RSRP1, COTL1, QPCT, PLAT, TACSTD2,
FHL1, TUBA4A, SPAG9, TIMP3, OPTN, ATP6V0D1, CCNG2, TXNIP, ABHD17A, MAP1LC3B, SNN, LAPTM5, CPM, CEP70, IFI27, NEAT1, NOSIP, BSG, MT1X, DHRS2, TNFSF10, ADAM10, SCGB2A2, CORO1A, ALDH1A2,
STXBP1, ICAM1, MKNK2, LDHB, GNAI2, LGALS1, EFNB2, FOXO4, HMG20B, 1060P11.3, IDI1, TLE4, TUBA1A, HSPA1A, GJA1, LTA4H, PLA2G15, ZFP36L2, CHI3L1, IFI6, HLA-DQA1, OAT, TUBB2A, H2BC8, HERPUD1,
ATG2A, HPGD, MT1H, MT1E, TKTL1, CHEK2, H2BC5, GATA3, RABAC1, CITED2, MT1G, SLC1A1, ACOT7, ITFG1, PLEKHM1, HSPA2, GRN, PNP, FDFT1, TUBB3, NBL1, AHCYL1, PRKCD, MSMO1, MT1F,
SCGB1D2, TFPI2, ALDOC, EZR, VIM, BCAT2, NEU1, ALAS1, ADD3, CHGB, TUBB2B, KIAA0930, APLP2, IFT57, GLRX, TUFT1, RPS6KA1, SCPEP1, CD9, PNMA2, CALM1, ALOX5AP

Decreased expression (99):
CBFB RELN TLCD3A S100A2 HP TSKU RRS1 ID1 HMGN3 SNRPE SINHCAF HNRNPH1 GZMA SYNCRIP PSTPIP2 MTA1 DDX21 KRT13 ALDH1A1 NFKBIA AKAP8 WSB2 UBE2E3 TYMS S100P
STK26 MCTP1 MCM3 TFR2 STEAP3 KPNB1 NUP62 ORM1 USP22 RCN1 DCK FOSL1 SAMSN1 LMNB1 TF RIPK2 IDO1 APOBEC3B MRPL57 SENP6 BEX1 GPX2 CCND1 NRN1 MYC
XBP1 MARCKS GAS2 TGFBI ATF1 EREG SLC39A8 CCNA2 ALDH3A1 EMG1 SUV39H1 SLPI MRPL12 TGFBR2 ALDH5A1 GZMB ATF5 NSMAF ANXA1 SLC2A1 GPR171 SORBS3 RBP4 F5 SPR
KYNU NRIP1 SELENOP ADGRG2 DKK1 CST7 BCLAF1 SERPINA1 SOX9 LYZ LAPTM4B EIF5A KEAP1 PHLDA1 UFC1 NBN OBSL1 RREB1 PTMA SLC25A15 PIR STEAP1 SORBS2 GBP1

Gene list: BRD-K69840642_HDAC6 inhibitor ISOX_HEPG2_6.0_h_10.0_um
